SNRPB2
Homo sapiens, Harmonizome dataset CM4AI KOLF21J CRISPRi Gene Perturbation Atlas

small nuclear ribonucleoprotein polypeptide B. The protein encoded by this gene associates with stem loop IV of U2 small nuclear ribonucleoprotein (U2 snRNP) in the presence of snRNP-A'. The encoded protein may play a role in pre-mRNA splicing. Autoantibodies from patients with systemic lupus erythematosus frequently recognize epitopes on the encoded protein. Two transcript variants encoding the same protein have been found for this gene. [provided by RefSeq, Jul 2008] (NCBI Entrez Gene Database, 6629)

Set type: gene perturbation
Association: gene-gene perturbation associations by differential expression of gene A following perturbation of gene B
Measurement: gene expression by RNA-seq

Increased expression (282):
NCBP2L IL5RA CLEC19A GJA10 TMEM100 AIFM3 PAX5 OLIG2 ZNF43 TUBB8 MYOM2 MYOM3 TNIP3 DGAT2L6 PGAM4 SPAM1 SRL NDRG1 TPBGL TMPRSS11A CLEC12A DNAJC5B ZNF503 GPR55 CTRC
ADGRE5 KLRK1 BTN1A1 ANKRD34A CYP4F12 DIO3 VSX1 TAS2R10 LGALS4 LGALS2 AIPL1 GSTT2 CHRNB3 TPPP TDO2 ZNF804B TECTA ATOH7 ATOH1 BFSP2 CACNG1 C1orf141 C1orf146 GMFG LCN12
RGPD1 KCNE1 TIMM9 OR7A17 PLK5 OR5V1 CRYGN FGF6 KLHL35 SPMAP2L ALX4 LDB3 HTRA2 RHCE C9orf43 SLC2A5 SLC1A2 ADRB3 DOK2 RAB36 PCP4L1 SPATA22 AVPR1A ZAR1 OTOA
WASL-DT LRRC8C-DT CPNE8-AS1 RPS21-DT C17orf113 H3C14 SMIM31 PEAK3 MINAR2 GPRASP3 GK3 HAO2 ARMCX5-GPRASP2 CLEC6A GZMM BHLHA9 NHLRC1 OR11A1 CLDN9 PCDHB11 ELAVL4 OR2A25 PLCXD3 FPR2 FPR1
USH1G MC1R SPDYC NPFF IL16 PRG4 PABPC1L2A GINS2 C7orf57 SASH3 RGS21 NR0B1 MS4A13 TMEM179 GJD2 GJD3 P2RY6 APOB LCN1 KAZALD1 HPX PLET1 TRADD SLC47A2 NIPAL4
TAF7L KCTD21 ENTPD8 DRD2 C2CD4B DUOX2 ANKRD65 S100Z PCDHGB4 NACA2 MYF6 CH25H TCEA3 ERICH4 OR56A4 DNAH10 EXTL1 BTNL2 ARR3 DEFB107B COX7B2 IL40 PLCD4 CD28 C1orf105
GPR149 KCNA5 IL21 OTP GPRC6A CNR1 SYT5 GCNT3 MSMB CA5A CTSO PRSS38 KCNN4 PATE4 SFRP5 TEX12 TRAPPC2 CHRNA1 MXRA8 RBM24 GFRAL AGAP2 VAV1 DLX1 TRHR
PRRX1 TMPRSS13 GGN PRPF8 DEFB118 ACKR2 ZPLD1 CLCA4 TECRL EPO PPP1R3G DCAF8L2 GREM2 GABPB2 ROM1 ADGRF5 DEFB134 NLRP3 MSANTD1 PFKFB1 AGBL4 OR9K2 C4BPB GPRASP1 BANF2
HP LRRC38 ASCL2 PRSS55 TSPAN32 RNF222 FCN3 ZNF296 LEO1 ABCG5 CHADL SPINK1 HERPUD2 MT1M STPG4 DMXL1 YPEL5 TMEM132A PLEKHM3 FBXO30 AKT1 COLEC12 ATP6V1H CD48 PTK6
CBLL1 ZNF155 ANAPC10 TCL1B FANCL USP27X VIPR1 ARFGAP3 NXPE3 PSMD12 PPP1R9B ARGLU1 MAP7D2 ARMC3 ZBTB7B SPMIP8 RIIAD1 RNF17 B3GNT5 PAPPA2 SCAND3 BCDIN3D TTC28 GARRE1 IKBKB
SIPA1 ZCCHC9 RAB22A NKD1 SLC10A3 ALDH1L2 RNGTT SIPA1L2 NALCN DPH1 SOHLH2 MAML2 ZFAND3 IKZF5 CDKAL1 AGER PKD2L2 NALF2 ISM1 PTPRG DNPEP DIO2 QTMAN PPFIBP1 MALRD1
PDE10A SLC1A3 STARD4 ARL17B CPT2 ACTRT3 STAT6

Decreased expression (123):
RASL10A, MBLAC1, CAPN11, IRF7, AKR1D1, SNRPB2, SLC16A11, CLIP4, DCAF12L1, FAM178B, PRRT1, SMKR1, C1QTNF1, C17orf78, PSD2, GPR78, COLGALT2, OR2AG2, CSMD3, HRH3, SERPINF2, FOXJ1, GRIN2C, MYL5, ITIH2,
DSCAM, NDUFB1, LHX6, RAB40A, PDE11A, TNFRSF11B, IFT70A, EFCAB5, GDPD3, FAAH, GOLGA6L7, RIBC1, ARHGAP40, ADAM12, ETV3L, C17orf114, REP15, TBXA2R, PLA2G5, MTMR11, UBE2QL1, CNTD1, ID2, SUPT5H, ZNF646,
CHRNA7, BORCS5, MEI4, C3orf18, SNRPE, SPRED1, RRP9, PMFBP1, ARMCX4, GLP1R, CD7, SPATA16, C2orf72, P3H4, GABRG1, PADI3, SLC5A2, PPP1R21, PDGFRL, ADCK5, EPHB1, SLC22A3, LMF2, ATP4A, RNF152,
OGFOD3, ARID2, CTTNBP2, TEX15, ZNF681, STAT4, PRR16, ENDOV, METTL2A, TRIM14, GPR139, CIRSR, SLC25A15, TTC27, CALCR, EPHA1, TBC1D4, ZNF469, JMJD7, OR4D1, TCTA, AFF4, WDR55, CLCN7, CYP3A5,
GPR157, PWWP2B, PDGFD, NPHP1, BCAN, NUP210, SMIM13, SPINK8, BRPF1, NCLN, IFNAR1, TMEM62, FOXO3B, PTGR1, IPPK, ARID4A, PIAS4, RPRML, RPS18, DOP1B, RPL39L, DENND4B, BRD3
